Organism: Homo sapiens
Source: Harmonizome dataset Tahoe Therapeutics Tahoe 100M Perturbation Atlas
Set type: drug perturbation
Association: gene-drug perturbation associations by differential expression of gene following drug perturbation
Measurement: gene expression by RNA-seq

Increased expression (100):
CES1, LAMC2, SLTM, EGFR, TBC1D22A, NGLY1, RUNX1, ELL2, CAMTA1, SOD2, OSMR, MKI67, LANCL2, AGO2, MYH9, LAMA4, DDX17, H1-0, PHLDA1, ZFAND6, BRWD3, NAMPT, STAT1, CYP24A1, OGA,
GLS2, PPP6R3, ITGA2, TXNRD1, SAMD4A, ZC3H11A, WDR26, PPFIA1, SLC5A3, GSK3B, DSCAM, RTN4, RASA2, ANO6, KIAA1217, GPATCH2L, PUM2, FHIP1A, KANSL1, NPC1, LAMB3, PGK1, PTPN12, DOCK5, MARF1,
PTGS2, TSC22D2, BIRC6, ANKRD10, RABGEF1, RNF169, MYO1B, ARHGAP32, MCTP1, JMJD1C, ASPH, YEATS2, ZBTB1, ARHGEF12, USP34, EP300, HNRNPU, BRWD1, VPS13B, SMG1, LRP12, ADAM17, BMAL2, SIPA1L1, SEPTIN10,
GBE1, KLC1, PLEC, HUWE1, SLC35F5, ATP13A3, TMF1, GIGYF2, PRELID2, NEK7, WDFY3, METTL15, ARGLU1, SP3, FNIP1, KIAA1328, FAT1, ZFC3H1, ETS1, GPC6, BTAF1, CPEB2, MDM2, DYNC1H1, ANKRD12

Decreased expression (100):
- GAPDH (glyceraldehyde-3-phosphate dehydrogenase)
- TMSB10 (thymosin beta 10)
- NDRG1 (N-myc downstream regulated 1)
- TPT1 (tumor protein, translationally-controlled 1)
- FTL (ferritin light chain)
- EGR1 (early growth response 1)
- S100A10 (S100 calcium binding protein A10)
- ACTG1 (actin gamma 1)
- PTMA (prothymosin alpha)
- CEACAM6 (CEA cell adhesion molecule 6)
- CAV1 (caveolin 1)
- HSP90B1 (heat shock protein 90 beta family member 1)
- RPL35A (ribosomal protein L35a)
- RPLP1 (ribosomal protein lateral stalk subunit P1)
- RPS25 (ribosomal protein S25)
- GPRC5A (G protein-coupled receptor class C group 5 member A)
- CEACAM5 (CEA cell adhesion molecule 5)
- ARIH1 (ariadne RBR E3 ubiquitin protein ligase 1)
- CST3 (cystatin C)
- ANXA2 (annexin A2)
- PKM (pyruvate kinase M1/2)
- SLC38A1 (solute carrier family 38 member 1)
- SEC61G (SEC61 translocon subunit gamma)
- RPS6 (ribosomal protein S6)
- CD55 (CD55 molecule (Cromer blood group))
- RPS8 (ribosomal protein S8)
- RPL31 (ribosomal protein L31)
- INTS6 (integrator complex subunit 6)
- HSPA5 (heat shock protein family A (Hsp70) member 5)
- PABPC1 (poly(A) binding protein cytoplasmic 1)
- RPS24 (ribosomal protein S24)
- KRT7 (keratin 7)
- RPL34 (ribosomal protein L34)
- AKR1C1 (aldo-keto reductase family 1 member C1)
- S100P (S100 calcium binding protein P)
- HSP90AA1 (heat shock protein 90 alpha family class A member 1)
- LDHA (lactate dehydrogenase A)
- RPLP0 (ribosomal protein lateral stalk subunit P0)
- RPS3 (ribosomal protein S3)
- IER3 (immediate early response 3)
- KRT18 (keratin 18)
- RPS27A (ribosomal protein S27a)
- RPS12 (ribosomal protein S12)
- RPL37A (ribosomal protein L37a)
- PHLDB2 (pleckstrin homology like domain family B member 2)
- MYOF (myoferlin)
- IGFBP3 (insulin like growth factor binding protein 3)
- HMGA1 (high mobility group AT-hook 1)
- IGFBP5 (insulin like growth factor binding protein 5)
- FTH1 (ferritin heavy chain 1)
- S100A6 (S100 calcium binding protein A6)
- RPS29 (ribosomal protein S29)
- B2M (beta-2-microglobulin)
- RPS23 (ribosomal protein S23)
- AGR2 (anterior gradient 2, protein disulphide isomerase family member)
- HLA-B (major histocompatibility complex, class I, B)
- PDIA3 (protein disulfide isomerase family A member 3)
- GNAS (GNAS complex locus)
- BTG1 (BTG anti-proliferation factor 1)
- CUX1 (cut like homeobox 1)
- RPL12 (ribosomal protein L12)
- RPL37 (ribosomal protein L37)
- RPL11 (ribosomal protein L11)
- CCND1 (cyclin D1)
- CXCL8 (C-X-C motif chemokine ligand 8)
- ZSWIM6 (zinc finger SWIM-type containing 6)
- P4HA1 (prolyl 4-hydroxylase subunit alpha 1)
- S100A11 (S100 calcium binding protein A11)
- RPS19 (ribosomal protein S19)
- CAV2 (caveolin 2)
- RPS17 (ribosomal protein S17)
- RPL8 (ribosomal protein L8)
- RPLP2 (ribosomal protein lateral stalk subunit P2)
- RPL19 (ribosomal protein L19)
- RPL36A (ribosomal protein L36a)
- RPL23 (ribosomal protein L23)
- RNF213 (ring finger protein 213)
- RPS13 (ribosomal protein S13)
- CALM1 (calmodulin 1)
- MYL12A (myosin light chain 12A)
- AREG (amphiregulin)
- EIF1 (eukaryotic translation initiation factor 1)
- RAB7A (RAB7A, member RAS oncogene family)
- S100A9 (S100 calcium binding protein A9)
- RPS27 (ribosomal protein S27)
- TPM4 (tropomyosin 4)
- IFI6 (interferon alpha inducible protein 6)
- DDIT4 (DNA damage inducible transcript 4)
- ENO1 (enolase 1)
- SLC7A11 (solute carrier family 7 member 11)
- ELF3 (E74 like ETS transcription factor 3)
- FOSB (FosB proto-oncogene, AP-1 transcription factor subunit)
- RPL30 (ribosomal protein L30)
- LOC102724023 (glutamine amidotransferase class 1 domain containing 3B)
- ANXA1 (annexin A1)
- GNB1 (G protein subunit beta 1)
- SERF2 (small EDRK-rich factor 2)
- AKAP12 (A-kinase anchoring protein 12)
- ATP1B3 (ATPase Na+/K+ transporting subunit beta 3)
- RPS14 (ribosomal protein S14)

Gene set: Sulfatinib_NCI-H1573
Sulfatinib perturbation in NCI-H1573 cell line (Tahoe Therapeutics)
